Organism: Rattus norvegicus
Source: Enrichr library DrugMatrix
Set type: genes differentially expressed in rat or human cells and tissues after a compound
Resource: https://ntp.niehs.nih.gov/drugmatrix/

Up-regulated or higher (321):
Abcb11, Abcc6, Abcf2, Abhd14b, Abhd2, Acadl, Acads, Acox2, Acsl1, Acss2, Adap2, Adgre5, Adi1, Adora3, Adra2b, Adtrp, Aif1, Akr1a1, Alad, Aldh3a2, Amacr, Anapc11, Apcs, Apoa1, Apoa2,
Apoa5, Apobec1, Apoe, Arhgap8, Asgr2, Atp5f1d, Atp5po, Avpr1a, Azgp1, Babam2, Bsg, C13h1orf115, C1qa, C1qb, C1qc, C3, C4bpa, C4bpb, C5l1, C9, Canx, Capg, Cavin3, Cbs, Ccl5,
Ccl6, Cd302, Cd63, Cd74, Cdh1, Cdh17, Clec4a3, Clec4f, Clic2, Clu, Cmtr1, Cnp, Coa5, Col2a1, Comt, Copb2, Cops4, Copz1, Cox19, Cp, Cpq, Csrp1, Cstb, Ctla2a, Ctsf,
Ctsl, Ctss, Cxcl9, Cyp1a2, Cyp2a2, Cyp2c11, Cyp2c22, Cyp2c6, Cyp3a18, Cyp3a23-3a1, Cyp3a9, Cyp51, Dctn5, Dcxr, Decr1, Depp1, Dmgdh, Dnajb9, Dnajc3, Dnase1l3, Uox, Dohh, Dpyd, Dpys, Eci3,
Eef2, Ehhadh, Eif2s1, Eif3g, Eif4e2, Eif4g2, Eif5, Enpp2, F10, Fabp7, Fads1, Fam32a, Fcgr3a, Fcna, Fxyd2, G6pc1, Gars1, Gc, Gck, Gckr, Gda, Gjb1, Gk, Glod5, Gmfg,
Gnmt, Gpnmb, Grhpr, Grn, Gsap, Gsta2, Hacl1, Hadh, Hal, Hao2, Hck, Helz2, HIST1H4B, Hmga2, Hmgn1, Hp, Hprt1, Hrg, Hsd17b6, HSD3B, Hspa8, Htra1, Iah1, Id3, Irf1,
Isca2, Itih3, Itih4, Jtb, Kat2b, Kcna2, Khk, Pnp, Klkb1, Kynu, Lamp2, Lamtor1, Lcn2, Ldhal1, Lgals3bp, Lman1, LOC100910973, LOC120101643, LOC498277, LOC690768, Lrp1, Lrp6, Lsr, Ly86, Map2k5,
Marchf6, Mbd3, Mdfic, Med1, Mgst1, Mpc1, Mrpl16, Mrpl43, Mrps16, Mrps31, Mrps35, Msmo1, Mst1, Mtarc1, Mvd, Mvk, Ndufa5, Ndufaf8, Ndufb8, Ninj1, Nit1, Nlgn2, Npc2, Nr1h3, Nr2f6,
Oas1k, Orm1, Osbpl9, Osgin1, Papss2, Pcolce, Pdk1, Pdlim5, Pecr, Pemt, Pfkfb1, Pgk1, Pgrmc1, Phlda3, Pkdcc, Plac8, Plcg1, Plekhb1, Plg, Pon1, Prdx1, Proc, Prxl2b, Psma1, Psma4,
Psma5, Psmb10, Psmb3, Psmb9, Psmc4, Psmd13, Psmd2, Psmd3, Psmd4, Psme1, Psme2, Ptprj, Pttg1ip, Pxmp2, Pyroxd2, Rab17, Rab5if, Raly, Rarres2, Rcl1, Rdh7, RGD1564906, RGD1565889, Rnase4, Rnaset2,
Rnf5, Rnls, Rpl10, Rpl10a, Rps15, Rps3a, Rps6, Rpsa, RT1-Da, S100a9, Sc5d, Scp2, Scrn2, Sdc2, Sdf2l1, Sdhb, Selenop, Septin9, Serpina3n, Serping1, Sigmar1, Slc22a7, Slc25a10, Slc27a2, Slc31a2,
Slc40a1, Slc66a2, Slco2b1, Slpi, Smad5, Smim14, Snrnp25, Srd5a1, Stac3, Stat2, Stat3, Stk10, Stmp1, Stt3b, SULT1C1, Sult1e1, Sult2a1, Taldo1, Tardbp, Tars2, Tmem126a, Tmem14c, Tmem176a, Tmem205, Tmem256,
Tmem50a, Tmem97, Trir, Tst, Ttc1, Ttn, Tubb4b, Txndc15, Tyrobp, Ube2l6, Uqcc2, Urah, Uso1, Vamp5, Vps29, Vps51, Vtn, Wbp1l, Ywhah, Zbtb7a, Znrf1

Down-regulated or lower (279):
Aadac, Aadat, Acad8, Acadm, Acat1, Acly, Acsl4, Adh1c, Afg3l2, Agxt2, Ahcy, Akap4, Akr1c14, Akr1d1, Akr7a3, Alas2, Alb, Aldh6a1, Amfr, Ang, Ankrd13c, Anp32e, Aox1, Apoc1, Arg1,
Arhgef19, As3mt, Asgr1, Tat, Atp5f1a, Atp5f1c, Atp5mc1, Atp5mc3, Baat, Bcap31, Bckdhb, Bkgd, Bri3, Btbd1, Btf3, C1qbp, C5h1orf210, Ca3, Calm3, Cdc50a, Cdip1, Cdo1, Cdv3l1, Cebpa, Cept1,
Chpt1, Churc1, Cib1, Cisd1, Clpx, Cmbl, Cnot10, Col4a1, Commd5, Commd9, Copa, Cops9, Cox7b, Cpb2, Crot, Csad, Cth, Cxxc5, Cyb5a, Cycs, Cyp2e1, Ddc, Dgat2, Dio1, Dstn,
Dusp11, Dusp7, Echdc2, Echs1, Eef1b2, Egln1, Eif3h, Eif4a1, Emc3, Enpp3, Ephx1, Erlin1, Esd, Etfb, Faap24, Fabp1, Fasn, Fbxo9, Fbxw5, Fcgrt, Fetub, Fh, Fmo1, Fmo3, Ftcd,
Fth1, Furin, G0s2, Gabarap, Gamt, Gbe1, Gch1, Gchfr, Gclc, Gclm, Gdf15, Glul, Gnpnat1, Gstm1, Gsta3, Gucy1b2, Hadhb, Havcr1, Hdip1, Hmgb1, Hnrnpk, Hnrnpm, Hsd17b10, Hsd17b2, Hsd3b7, Hspa5,
Hspe1, Ibsp, Icam1, Insig2, Itm2c, Jade1, Kdelr2, Ldha, Lipc, Ltap1, Luc7l2, Mag, Mal2, Manf, Maob, Mbl1, Mdh2, Micos10, Mif, Mpst, Mrfap1, Mrpl15, Mrps25, Mrps5, Msrb1,
Mtarc2, Myadm, Ndufa3, Ndufb11, Ndufb5, Ndufb7, Ndufs2, Ndufv2, Nedd4, Nfe2l2, Nipsnap1, Nit2, Nme2, Nnt, Nptxr, Nr0b2, Nr1h4, Nrep, Nsdhl, Nupr1, Os9, P4hb, Pacc1, Pah, Park7,
Pbld1, Pcbp1, Pck1, Pdcd6ip, Pdia3, Pdia5, Pgcka1, Pklr, Pmpca, Pon2, Ppp1r3c, Prodh2, Prph, Psmb4, Ptcd3, Pts, Rab29, Rab6a, Ran, Rbis, Rbp1, Reep6, Reln, Retreg1, RGD1565157,
Rida, Rpl23, Rpl29, Rpl32, Rpl35a, Rpl39, Rpl6, Rps11, Rps20, Rps8, Sar1b, Sdf4, Sds, Sec11c, Sec23b, Selenof, Selenoh, Selenoi, Sephs2, Serpina10, Serpina3c, Serpina3m, Serpind1, Slc22a1, Slc22a18,
Slc25a25, Slc25a30, Slc2a2, Slc37a4, Smpd1, Snrpel1, Sod1, Sparc, Spcs3, Spp2, Srm, Stard10, Stmn1, Sult1a1, Swi5, Tarbp2, Tent2, Tgoln2, Thada, Timm10, Tm9sf2, Tmbim6, Tmed10, Tmed2, Tmed7,
Tmed9, Tmem150a, Tprg1l, Tpt1, Tram1, Trappc13, Trpm7, Tsku, Txn1, Uba2, Ubl3, Ugp2, Ugt2b15, Upb1, Uqcrc2, Uqcrh, Urod, Use1, Vdac3, Vegfa, Vkorc1, Vps25, Wdr18, Ybx3, Yipf1,
Zc3h15-ps3, Zeb1, Zfand6

Gene set: Colistin-121 mg/kg in Water-Rat-Liver-3d
